Organism: Homo sapiens
Source: Enrichr library Old CMAP
Set type: genes differentially expressed after treatment with a drug or compound
Resource: http://www.broadinstitute.org/cmap/

Up-regulated or higher (100):
- ABCC3 (ATP binding cassette subfamily C member 3)
- ADM (adrenomedullin)
- AREG (amphiregulin)
- ARHGAP29 (Rho GTPase activating protein 29)
- ARL14 (ARF like GTPase 14)
- ATF3 (activating transcription factor 3)
- BCOR (BCL6 corepressor)
- BIRC3 (baculoviral IAP repeat containing 3)
- BNIP1 (BCL2 interacting protein 1)
- CCN1 (cellular communication network factor 1)
- CD70 (CD70 molecule)
- CLDN1 (claudin 1)
- CSGALNACT1 (chondroitin sulfate N-acetylgalactosaminyltransferase 1)
- CYP1A1 (cytochrome P450 family 1 subfamily A member 1)
- CYP1B1 (cytochrome P450 family 1 subfamily B member 1)
- CYP24A1 (cytochrome P450 family 24 subfamily A member 1)
- DIO2 (iodothyronine deiodinase 2)
- DRD1 (dopamine receptor D1)
- DTNA (dystrobrevin alpha)
- DUSP1 (dual specificity phosphatase 1)
- DUSP10 (dual specificity phosphatase 10)
- DUSP4 (dual specificity phosphatase 4)
- EDN1 (endothelin 1)
- EGR1 (early growth response 1)
- ELL2 (elongation factor for RNA polymerase II 2)
- ENC1 (ectodermal-neural cortex 1)
- EPHA2 (EPH receptor A2)
- EYA3 (EYA transcriptional coactivator and phosphatase 3)
- FLRT3 (fibronectin leucine rich transmembrane protein 3)
- GEM (GTP binding protein overexpressed in skeletal muscle)
- GPR137 (G protein-coupled receptor 137)
- H2BC21 (H2B clustered histone 21)
- H4C8 (H4 clustered histone 8)
- HBEGF (heparin binding EGF like growth factor)
- IGFBP3 (insulin like growth factor binding protein 3)
- IL6 (interleukin 6)
- JUN (Jun proto-oncogene, AP-1 transcription factor subunit)
- KDM6A (lysine demethylase 6A)
- KLF10 (KLF transcription factor 10)
- KLF6 (KLF transcription factor 6)
- KLHL25 (kelch like family member 25)
- KMT2A (lysine methyltransferase 2A)
- LIF (LIF interleukin 6 family cytokine)
- LIN7A (lin-7 cell polarity scaffold A)
- LINS1 (lines homolog 1)
- LRP4 (LDL receptor related protein 4)
- MAFF (MAF bZIP transcription factor F)
- MAP3K14 (mitogen-activated protein kinase kinase kinase 14)
- MIER2 (MIER family member 2)
- MLLT10 (MLLT10 histone lysine methyltransferase DOT1L cofactor)
- NEDD9 (neural precursor cell expressed, developmentally down-regulated 9)
- NR3C1 (nuclear receptor subfamily 3 group C member 1)
- NR4A3 (nuclear receptor subfamily 4 group A member 3)
- PCDH9 (protocadherin 9)
- PHLDA1 (pleckstrin homology like domain family A member 1)
- PLAU (plasminogen activator, urokinase)
- PPP1R15A (protein phosphatase 1 regulatory subunit 15A)
- PPP4R3A (protein phosphatase 4 regulatory subunit 3A)
- PPP4R3B (protein phosphatase 4 regulatory subunit 3B)
- PPRC1 (PPARG related coactivator 1)
- PVR (PVR cell adhesion molecule)
- RAB6B (RAB6B, member RAS oncogene family)
- RASAL2 (RAS protein activator like 2)
- RASSF1 (Ras association domain family member 1)
- RBM48 (RNA binding motif protein 48)
- RELB (RELB proto-oncogene, NF-kB subunit)
- RIF1 (replication timing regulatory factor 1)
- RNF125 (ring finger protein 125)
- RUNX1 (RUNX family transcription factor 1)
- SAMD4A (sterile alpha motif domain containing 4A)
- SCAF8 (SR-related CTD associated factor 8)
- SCN4A (sodium voltage-gated channel alpha subunit 4)
- SEC31A (SEC31 homolog A, COPII component)
- SNAI2 (snail family transcriptional repressor 2)
- SOCS2 (suppressor of cytokine signaling 2)
- SOX9 (SRY-box transcription factor 9)
- SRCAP (Snf2 related CREBBP activator protein)
- ST3GAL1 (ST3 beta-galactoside alpha-2,3-sialyltransferase 1)
- STK17B (serine/threonine kinase 17b)
- SYMPK (symplekin scaffold protein)
- TENT5A (terminal nucleotidyltransferase 5A)
- TGFB2 (transforming growth factor beta 2)
- THBS1 (thrombospondin 1)
- TLR2 (toll like receptor 2)
- TNFAIP3 (TNF alpha induced protein 3)
- TNFRSF12A (TNF receptor superfamily member 12A)
- TP63 (tumor protein p63)
- TPM1 (tropomyosin 1)
- TRIM36 (tripartite motif containing 36)
- TUFT1 (tuftelin 1)
- TXNIP (thioredoxin interacting protein)
- UTP14A (UTP14A small subunit processome component)
- VCPKMT (valosin containing protein lysine methyltransferase)
- WDR33 (WD repeat domain 33)
- WDR55 (WD repeat domain 55)
- ZCCHC4 (zinc finger CCHC-type containing 4)
- ZMYM5 (zinc finger MYM-type containing 5)
- ZNF329 (zinc finger protein 329)
- ZNF350 (zinc finger protein 350)
- ZNF408 (zinc finger protein 408)

Down-regulated or lower (100):
- ERN2 (endoplasmic reticulum to nucleus signaling 2)
- MMP3 (matrix metallopeptidase 3)
- KYAT1 (kynurenine aminotransferase 1)
- SKP2 (S-phase kinase associated protein 2)
- PARD6A (par-6 family cell polarity regulator alpha)
- BMP4 (bone morphogenetic protein 4)
- SYT17 (synaptotagmin 17)
- RFXAP (regulatory factor X associated protein)
- RASSF2 (Ras association domain family member 2)
- ANKRD36B (ankyrin repeat domain 36B)
- LOC730101 (uncharacterized LOC730101)
- ACTL8 (actin like 8)
- GNG4 (G protein subunit gamma 4)
- KDM8 (lysine demethylase 8 (putative))
- DDIT4 (DNA damage inducible transcript 4)
- TICAM1 (TIR domain containing adaptor molecule 1)
- PKIA (cAMP-dependent protein kinase inhibitor alpha)
- DPYSL2 (dihydropyrimidinase like 2)
- C14orf93 (chromosome 14 open reading frame 93)
- RPL13P5 (ribosomal protein L13 pseudogene 5)
- HSPA1A (heat shock protein family A (Hsp70) member 1A)
- B3GNT1
- IRF9 (interferon regulatory factor 9)
- SESN1 (sestrin 1)
- EGLN3 (egl-9 family hypoxia inducible factor 3)
- CBX4 (chromobox 4)
- ADTRP (androgen dependent TFPI regulating protein)
- ANKRD10 (ankyrin repeat domain 10)
- LOC100288640
- KREMEN2 (kringle containing transmembrane protein 2)
- FAM30A (family with sequence similarity 30 member A)
- TMEM121 (transmembrane protein 121)
- GPBP1L1 (GC-rich promoter binding protein 1 like 1)
- THBS3 (thrombospondin 3)
- REEP1 (receptor accessory protein 1)
- LINC01963 (long independently transcribed non-coding RNA 1963)
- CUL9 (cullin 9)
- TNS2 (tensin 2)
- GRPR (gastrin releasing peptide receptor)
- ZNF747 (zinc finger protein 747)
- ARB2A (ARB2 cotranscriptional regulator A)
- CTSF (cathepsin F)
- TBC1D16 (TBC1 domain family member 16)
- LPCAT1 (lysophosphatidylcholine acyltransferase 1)
- ADGRA3 (adhesion G protein-coupled receptor A3)
- B3GNT4 (UDP-GlcNAc:betaGal beta-1,3-N-acetylglucosaminyltransferase 4)
- HSPA1L (heat shock protein family A (Hsp70) member 1 like)
- SLC25A23 (solute carrier family 25 member 23)
- SGK1 (serum/glucocorticoid regulated kinase 1)
- RAB5B (RAB5B, member RAS oncogene family)
- MICOS10P1 (MICOS10 pseudogene 1)
- INPP5J (inositol polyphosphate-5-phosphatase J)
- HSPA2 (heat shock protein family A (Hsp70) member 2)
- PRKX (protein kinase cAMP-dependent X-linked catalytic subunit)
- VASH2 (vasohibin 2)
- RALGPS2 (Ral GEF with PH domain and SH3 binding motif 2)
- EEIG1 (estrogen-induced osteoclastogenesis regulator 1)
- SCN1B (sodium voltage-gated channel beta subunit 1)
- ADCY7 (adenylate cyclase 7)
- TMEM120B (transmembrane protein 120B)
- NPIPB15 (nuclear pore complex interacting protein family member B15)
- MXD3 (MAX dimerization protein 3)
- PGP (phosphoglycolate phosphatase)
- RNASEL (ribonuclease L)
- ZMAT3 (zinc finger matrin-type 3)
- PLA2G10 (phospholipase A2 group X)
- PRR15L (proline rich 15 like)
- SALL2 (spalt like transcription factor 2)
- MARCHF2
- CROT (carnitine O-octanoyltransferase)
- FAM117A (family with sequence similarity 117 member A)
- DRC9 (dynein regulatory complex subunit 9)
- TTLL1 (TTL family tubulin polyglutamylase complex subunit L1)
- C1orf216 (chromosome 1 open reading frame 216)
- GPR137B (G protein-coupled receptor 137B)
- ARMCX1 (armadillo repeat containing X-linked 1)
- CAPRIN2 (caprin family member 2)
- NOD1 (nucleotide binding oligomerization domain containing 1)
- VASH1 (vasohibin 1)
- PORCN (porcupine O-acyltransferase)
- CHAC1 (ChaC glutathione specific gamma-glutamylcyclotransferase 1)
- PCDHA9 (protocadherin alpha 9)
- HSPA8 (heat shock protein family A (Hsp70) member 8)
- TBC1D19 (TBC1 domain family member 19)
- LOC100288939
- EFNA3 (ephrin A3)
- LOC728498
- ASTN2 (astrotactin 2)
- TESK2 (testis associated actin remodelling kinase 2)
- GPX2 (glutathione peroxidase 2)
- FZD2 (frizzled class receptor 2)
- KCNS3 (potassium voltage-gated channel modifier subfamily S member 3)
- DIP2C (DIP2 acetate--CoA ligase C (putative))
- CCNG1 (cyclin G1)
- ECHDC3 (enoyl-CoA hydratase domain containing 3)
- FGL1 (fibrinogen like 1)
- SIPA1 (signal-induced proliferation-associated 1)
- LRRC20 (leucine rich repeat containing 20)
- PLEKHB1 (pleckstrin homology domain containing B1)
- NKX3-2 (NK3 homeobox 2)

Set: lycorine-6051
